CPC017 NPC 24H-danazol-10.0
Homo sapiens, Enrichr library LINCS L1000 Chem Pert

Set type: genes differentially expressed after treatment with a drug or compound
Resource: https://clue.io/

Up-regulated or higher (112):
AAMDC, SNHG20, KCNK5, ERLIN1, FOXRED2, CPA4, SMNDC1, ZNF395, NR0B1, ADH5, DLGAP4, TNFRSF25, CTRB2, AGO2, CRTC1, DCAF10, KLHL9, FGF5, UBQLN2, VIPAS39, GYS1, ARID5A, CCL25, AOX1, SLC27A3,
ADCY2, NR0B2, DPYSL4, CDC45, ATP6V0C, CTF1, PAIP1, SKIC8, CRIM1, CPED1, UBE2C, GZMA, UTP25, BTF3P11, CEP104, ECD, THAP11, MNAT1, DRD2, CD40, SMC1A, TEX41, XK, MBNL1, MAIP1,
DYNC2LI1, CEP170, CD8B, ASRGL1, TMEM230, NUDT21, DTL, CDHR1, ST6GAL1, PTK2B, ATXN10, GOSR1, CCL18, SYNGR3, SNCA, ABHD2, PRKAG2, MVB12B, PPARG, RBM15B, HSD17B11, APOE, JMJD7, ERVMER34-1, GIT2,
IL6ST, TSKU, HLA-DRA, AGK, CROCC, RBM48, C5, OGT, BTBD2, POLE2, CEP76, ACOX3, CYP2W1, CDH3, LRPAP1, GAR1, DNAJC24, CEP85, COL19A1, FGFR2, PMAIP1, TMCO1, AP2S1, ADAMTS8, RRP8,
APMAP, KDM4B, ATP2C1, COL8A2, HOMER2, CREB1, CCDC22, RGS9, PRR5, GRID2, CORO1A, DNAH9

Down-regulated or lower (79):
RPL39L, HRH3, LPAR2, ADAMTS7, DNAJC9, CHAT, CNOT4, ASTN1, ARHGAP28, PAFAH1B3, GABRR2, OSER1, PDE4DIP, NR3C1, COL11A1, CALU, CA12, CRK, GNAS, CLU, FOLH1, MAPKAPK5-AS1, CRHR2, TJP1, HNRNPL,
NALF2, COX5B, BAHD1, ATP6V1D, CLDN11, ARAP3, CRB1, TGFBR2, DENND3, APOE, DUSP7, ADAM20, CYP4F3, DDX18, PSMG1, ERBB2, GNAI3, AAGAB, IFFO1, AHSA1, EPAS1, CLEC7A, FLJ11292, GUCY1A2, H2AC6,
PPP1R13B, ARL1, CEP68, STAT5B, CRISP3, COL10A1, PTK2, IGHM, CDC25A, PIP4K2B, CAPRIN1, AFM, CCHCR1, ABCE1, ENSA, BCL7A, AJAP1, SACK1E, CDKL3, GPD2, CHCHD7, ARSD, AMBRA1, ARHGAP33, GPX7,
BCL6, ADGRB3, HPCA, NOTCH1
